MAPK9 knockdown 96h HCC515
Homo sapiens, Enrichr library L1000 Kinase and GPCR Perturbations

Set type: genes differentially expressed after knockdown, knockout, mutation or overexpression of the named gene
Resource: https://clue.io/

Up-regulated or higher (300):
PRDM8 SYK PRKAR2A EFNA2 NUP188 CCNF HOXB8 SCAI TAF6 EXTL1 AP4E1 NTN3 SATB2 CORIN ALDOC ANKRD26 ZNF268 NDC1 SCRIB GRIK1 PRSS1 RBMS2 ASB7 ZNF442 ARRB1
ACSL6 LOC100131298 ZNF614 CARM1 CRK MTCH2 RASAL2 MSH3 FASTKD4 KRT34 SEPTIN11 PUS3 RPS20 PRO2012 NOL10 MRPS18C PTRH2 PPT2 DDX18 RPS28 CTAGE1 DOP1B ZNF24 ZNF606 TRGV5
H2AC4 SART3 NCK2 DNAJA3 TBCE TGFBR1 MNMIP1 DTX2P1-UPK3BP1-PMS2P11 BCL2 ERBB3 SLC25A31 COX10 ADGRE1 UBQLN4 GUCY1A2 CEBPA RBFA TPMT ZNF221 KRTAP4-7 SCN10A RBBP6 MCF2L2 MDM2 IFT20
PRR3 TIAM1 NYX ZNF3 TFCP2L1 NPAS1 POU2F1 PEX12 GRTP1 PPIP5K1 KDM4D ANO1 GALNS RPL21 GATB LMTK2 ELP3 BTK HTR1A PROZ S100A2 SENP6 AFAP1 BPY2 CR2
CDH4 SEL1L KAT2A PHOX2B KCNK15 LOC100505870 VN1R1 MRM3 SCN11A KLHL11 CYTIP PPP1R3D LOC92249 MCF2 CANT1 ACOX1 CFAP46 RBMXL2 PRKD1 CYTH1 GPR173 SPTLC2 AKAP5 LIG3 ZNF484
HTT SAFB WHRN MLNR INO80D KDM4C CYP4F2 PDE3A TRAF4 TLX2 ACSL3 ARR3 IQCK SSTR1 SLC4A8 DPYSL4 OTUD4 HOXC6 AVP FAM182B ZSCAN12 GPR135 HNRNPL CDH20 RHOB
MFSD6 ACRV1 MCPH1 KCNA4 MAP4 GTF2I LBX1 LINC00328 PPP1R7 CD28 RPS23 PLAT MST1L PGCKA1 PILRB RNF187 DUSP21 PDE6H BTNL3 PPY2P LOC100506571 PKIG TBC1D2 NOC4L KRT19P2
AP5Z1 ANKRD40CL MYEF2 VPS53 TSKU PPAT INSL3 POLR2A C1orf105 PLSCR3 PLEKHA2 XYLB RAB28 GUCY2C SRSF2 H2AC15 DIP2A KCNC3 CCDC181 DISC1 PIGP ZNF471 HSPA1L HSD11B2 ESR2
ACTR8 TRA2A MAGEB4 NECAB3 MAPK14 RPL39 KCNA2 KMT2D NUDT7 MTERF1 TMA7 PAPSS1 MRTFA CLIC5 LINC01711 VPS26C SRC LAGE3 ABCB4 LOC441204 DRD4 SYNGR3 TAS2R14 DUSP3 ATP8B1
NPHP1 NDUFA5 TDRD3 POU2F2 ZNF638 PUS7L CLUH ARK2N EXOC2 MORC1 ADGRB3 MLLT10 YJU2B MADCAM1 RPL19 GLP2R DCX TLR7 MED8 RPL7 LY6G6E SULT1E1 GALNT7 AGAP2 CELF1
BFAR SCRT1 SLC35F5 HSD17B3 SMYD2 POLR2J2 PFKFB4 METTL16 PKNOX1 SH2B1 HES2 CCDC22 CYSLTR1 LCMT2 KIR3DX1 ANKMY2 TSLIG2 PPP2R1A PPEF2 CIRSR CLCN2 LHX5 KRT31 CUX1 CEP83
PRDX6 NEUROD4 LRRC32 ZNF81 AGRP ZNF205-AS1 POLM SCG2 ACHE PKD2L2 ANKMY1 NFATC1 ZNF780B FOXB1 SNAP25 MAN2B1 SMIM8 ZNF197 ARFGAP1 ZNF493 OMP RGS12 BMP8B FOXD3 CAMTA1

Down-regulated or lower (300):
CNOT4, ADAMTS8, MAP4K3, TPO, KLHL20, DCLRE1B, LMAN2, IL23A, RAD21L1, NUP50, KIF21B, FGR, COPS8, HDAC2, CSRP1, MATN1, IFNA1, C2orf68, LOC100294145, DCAF4, FETUB, TSPO2, NUP42, VENTXP1, PCDHA9,
LY96, MYO5A, PSMC1, TIAM2, SEC24B, TRIP11, DKFZP434C153, OR12D3, NT5E, CD6, TLE1, RORC, LILRP2, ARHGAP24, POM121L2, LOC1720, PTPN22, PICALM, POU6F1, FAN1, TBX4, KIF24, FAM131A, GOLGB1, EXOG,
CMKLR2, KRT8, EMILIN1, MTAP, OR2F2, GAP43, GPR31, BCAP29, TEDC2, XCR1, CYP26A1, NAGLU, FKBP4, FAM224A, CACNG5, DPYS, VIM, DAPP1, PHLPP2, CLN8, CD40, GFM1, MAPRE3, ITM2B, NOP16,
PPP2CB, MTMR6, CYP2U1, LOC646934, TPM3, PDE7B, SLC6A5, PCDH11X, CNTN2, FOXF2, NEUROD6, IL9R, CABP1, CIAPIN1, FEM1C, RGCC, MYL10, IL20RA, ZNF75D, OGFR, SRPRA, GPR3, CDCP1, PRAMEF12, UCN,
CCDC121, OR5I1, TNXB, FGF3, METTL9, IL36A, ZNF280A, FN3K, DUSP4, AGXT, GRIP1, MTFR1, TACC1, LOC441601, RCE1, PTGER4, TFEB, SPART, MT4, ITGA5, FBP2, CHRD, MTMR7, C1orf21, CLCA3P,
LIPF, SLC13A3, IL12RB1, BTN2A1, RGR, SAA3P, PAQR5, TMEM238L, PLSCR2, EYA3, PRRG2, RABL6, CYP2C19, TRD, H2AX, MYOZ1, LOC100506469, CCDC106, BOK, IFNA21, ADRB1, GPC4, LILRB1, KSR1, KRT32,
GNAS, GOLT1B, NPR2, IFNA5, LOC100507619, DHRS12, GUCY2D, YIPF4, ADGRL2, THAP10, IL19, FGF16, PMF1, PART1, LDB2, KCNV1, MKLN1, MTRF1L, AGPAT4, DNAJB14, SBNO1, TCF20, LILRB2, CPE, FBXO40,
ARHGEF15, TRIB3, MED27, OCM2, KCNK13, DST, PRKAG2, ATXN1, CTSO, NF2, CLEC4E, FMO6P, ULBP1, MMP27, OR52A1, PPM1B, UCHL5, TM2D1, NMUR1, CCDC85B, FSCN2, CCDC33, USP9Y, HRH2, LINC00837,
SLC22A1, CASP7, UBAP2L, TRPM8, RRH, MAP1B, HLA-DRB6, NUP214, MOB1A, CYP3A7, PHF24, SUPT3H, PLAA, GIGYF2, SOCS3, RANBP17, KRT23, LRRC23, CRHR2, DNAJC8, KCNS1, ESR1, FAM193B, MAPK9, PRLR,
MYF6, ATXN2L, PRPF4, SCGB2A1, KLRF1, CREBBP, CNOT6, RAVER2, GRIN2B, ABCF2, BAZ2A, DDR1, IGHMBP2, KRTAP9-9, DLX4, CDHR1, CPAP, HR44, KCNA10, BCAR3, CMKLR1, RNF41, ACVR1B, CYRIB, MRPL20,
OSBPL7, DDX52, DNA2, GCM1, SLC4A7, CENPB, C1D, SUSD5, VGLL4, C14ORF56, FLI1, VHL, DNASE1L1, TSPAN9, LOC145678, GSTM1, TTC21B, ZBTB7C, ADAM22, RSPH6A, NR6A1, CRYGA, FUT9, BEAN1, SLC17A2,
TBK1, GFOD2, CDKN2A-AS1, TUBG2, SP3P, USP19, ZNF157, PIAS1, USP29, PVT1, IFNA16, C3orf36, MYOC, NACA2, PCDHGB6, CDC25B, LILRB3, GDAP1L1, SCAND2P, TRPM6, KCNJ14, ADCY10, EVX1, IGH, OR2H2
